Organism: Mus musculus
Source: Enrichr library RNAseq Automatic GEO Signatures Mouse
Set type: genes differentially expressed between conditions of a GEO RNA-seq study

Up-regulated or higher (250):
Abitram Gtf2h1 Rpl36-ps9 Cenpl Olig3 Eny2 Cd200r3 GM28048 Uty Cntnap4 Gm2004 Ormdl1 Lig1 Spata31g1 4930447C04Rik Mars2 Gm527 Gm43064 Gorab Epha7 Rlf Rgs13 Zfp759 Znhit3 Gdf9
Cep112 Cdkl4 Cdr2 Zfp974 Gm8956 Tcte2 Zfp558 Gm5113 Gm42421 Hsf2bp Gm12783 Npffr1 Syce2 Il17d Krabd5 Egfem1 Lipo2 4930579G24Rik Padi3 Sorcs3 Gm14410 Erlec1 Slitrk6 Zfp229 Rbm34
Mre11a Ier3 Ptpn7 BC053393 Zfp273 Cutal Gm12080 Hnrnpd Nol11 Zdhhc20 Fmr1 Med6 Gpat2 Zfp952 Fam135a Gm5141 Zfp953 Ptk6 Dmbx1 Lsm7 Unc5d Amhr2 Usp14 Atr Rnf170
Mzf1 Nlrp6 Gm4631 Rnf17 Tbp Serpinb1b Gm15798 Zgrf1 Pcdha6 Hsd3b2 Gm15921 Wdhd1 Atp11b Ccdc62 Kdm5d Ccdc174 Nrg1 Cstf3 Gm10286 4930519G04Rik Or52a24 Lekr1 Supt7l Nol8 Gas2
Gm43540 Rslcan18 9130230L23Rik Rpp25 Psmd5 Arl13b 4933412A08Rik Cdc50c Oscar Shcbp1l Usp38 Saxo2 Tasor Ribc2 Neil3 Chml Qsox2 Sfxn4 Kcnj5 Gm19035 Slc22a30 Rps6ka5 Rif1 B020004C17Rik Mphosph8
Sla2 AW554918 Gm18289 Suv39h2 Cdc7 Rab23 Hmgn2 Zfp850 Nop58 Gm7393 Isg20l2 Trub1 Phf6 Zfp960 Prpf3 Dnajc9 Lss Casp8ap2 Rbm46 Bnip5 Gm42927 Mtf2 Zfp606 Gm44212 Zfp783
Tut1 Cdkl2 Acad9 Iqschfp Ttc8 Ranbp17 Rpf1 Bud13 RP23-328F3.4 Saxo4 5730480H06Rik GM9985 Tecta Smc5 Crppa Stard4 Apof Nsl1 Dcx Rbm12 Gm8038 Senp2 Klhl7 Cdk11b Zfp760
Nek1 Nol10 Trmt13 Uggt2 Brcc3 Fer Zmat1 Taok3 Trmt5 Gtf3c3 Triqk Lrrc69 Chrm3 Ccdc169 Atxn7 Mpp7 Alg6 Or2v1 Dnaaf8 Msantd4 6820408C15Rik Sanbr Phxr2 Spag4 Dph6
Gm10337 Mis12 Scml2 Tmem138 AU041133 Zfp708 Zfp667 Blm GM20388 Gm9195 Erg28 4930512M02Rik Anp32e Tex30 Cyp51 Surf6 Ppm1d Siral2 Gm20637 Spast Eif2s3y Zfp800 Gm5316 Gm28036 Meis1
Kcng1 Pcdha4 Prss41 Idi1 Slc22a28 Eef1akmt2 Fstl5 Naa11 Gpalpp1 Gm12353 1700028K03Rik Zranb2 Zup1 Zfp940 Riox1 Tmem202 Smarca1 A630073D07Rik Ddx3y BC107364 Gm7666 Armcx1 Gm10273 Hmgcr Rbm25

Down-regulated or lower (250):
A530016L24Rik, AB124611, Abhd15, Acot11, Actn1, Acvr1c, Adap2, Adgre1, Adgrl4, Aebp1, Agt, AI607873, Aldh1a2, Angptl2, Ankrd9, Aoc3, Aox3, Apod, Arhgef10, Aspg, Atp2a3, B3gnt2, Bcl6, Bmp6, C5ar1,
Ccl19, Ccl5, Ccn2, Cd48, Cd74, Ceacam2, Ces1f, Chad, Chst11, Cilp2, Cldn2, Clec18a, Clec1a, Cmklr1, Cnr2, Col16a1, Cped1, Cpne1, Creld1, Creld2, Crispld2, Csf3, Csrp1, Ctla2a, Ctla2b,
Ctnnbl1, Ctsw, Cybb, Cyp1b1, Cyp2d22, Cyp4f18, Cyren, Cyyr1, Daam2, Dhrsx, Dio3, Dock2, Dock6, Ece1, Efcc1, Lbp, Eif2s3x, Elobl, Eng, Nbl1, Erdr1x, Esam, Esr1, Fam180a, Fam20a,
Fas, Fbln1, Fbxo32, Fcgr2b, Fcor, Fgfr1, Flt4, Fmod, Fndc1, Foxc2, Fth1, Fzd1, Fzd7, Galnt15, Galnt2, Gas6, Gask1a, Ggn, Gimap3, Gm10163, Gm13341, Gm17067, Gm18180, Gm28557, Gm4202,
Gm8355, Gm9913, Gna12, Gpnmb, Gpr146, Gpr4, Gpr50, Gpt2, Gpx3, H2-Q10, H2bc4, Has1, Havcr2, Helz2, Hrct1, Htra1, Ifi27l2a, Igfbp3, Igfbp6, Il17ra, Il34, Inpp5d, Irak3, Irf4, Irs3,
Ism1, Itga10, Itga11, Itih2, Itih3, Kcnq4, Klf13, Klhdc7a, Klhl10, Lamb2, Lepr, Lfng, Lgals3bp, Loxhd1, Loxl4, Lrg1, Lrp5, Ltbp3, Ltbp4, Man1a, Manba, Mcemp1, Mmrn2, Mrps6, Ms4a4a,
Ms4a6c, mt-Co2, Mt1, Myh6, Nfam1, Nfil3, Nid2, Nkd2, Nlrp5-ps, Notch4, Noxred1, Nphs2, Npr1, Ntn1, P2ry6, Pakap, Pcdhga9, Pcolce2, Pde2a, Pde7b, Pdk4, Pear1, Plekhf1, Plin4, Plod1,
Plod3, Plpp5, Plvap, Ccn3, Rbp4, Ppp1r1a, Prelp, Prg4, Prodh, Pros1, Ptpn14, Ptprc, Pxn, Tns1, Rabac1, Ralgds, Rapgef3, Rbms2, Retn, Rilpl1, Rin3, Rinl, Robo4, Rubcnl, S1pr4,
Samd4, Sash1, Selenbp1, Sema3b, Spp1, Sh2b2, Sh2d3c, Sh3tc1, Shisa5, Siglec1, Six2, Slc10a6, Slc13a4, Slc20a2, Slc25a30, Slc2a12, Slc43a1, Slco2a1, Slco2b1, Snai1, Sod3, Sorbs3, Sp100, Spsb1, Srgn,
Stab1, Ston1, Sult1a1, Sycp3, Tbc1d10c, Tcirg1, Thbs4, Timp3, Tlr8, Tmem204, Tmem252, Tnfrsf1b, Tnfrsf21, Tns2, Tns3, Trim15, Trim17, Tspan10, Uts2r, Vsir, Vwf, Wfdc1, Xlr3b, Zcchc24, Zfand3

Gene set: Facilitates Quantitative Mir-211 Eye GSE106591 1
Study: GSE106591
